Organism: Homo sapiens
Source: Enrichr library LINCS L1000 Chem Pert
Set type: genes differentially expressed after treatment with a drug or compound
Resource: https://clue.io/

Up-regulated or higher (57):
ADH1B, ADO, ALDH1A3, ANOS1, ASPN, AZGP1, CD36, CDH11, CDH2, CDKN1A, CHAC1, COL1A1, COL3A1, COL5A2, CYP1B1, DLC1, EDN1, EEF1A2, EFEMP1, EGFL6, EGR2, EPB41L3, FAP, FXYD3, GATA6,
GPX4, GREM1, HBEGF, HLA-DPB1, HOPX, IER5, INHBA, KCNS3, KLF10, KRT19, LMCD1, LRRC15, OXA1L, PAX6, PBX3, PLPP2, POSTN, PTGIS, RHOV, RTN2, SEZ6L2, SFRP4, SOX11, SPRED2, STAP1,
SULF1, TENT5A, THBS1, TMSB15A, TUBB2B, VCAN, XIST

Down-regulated or lower (62):
SRGN, RARRES1, S100A8, MBP, S100A9, ZNF274, IGKC, IGLL3P, EIF4G1, RNASET2, PTGDS, QPRT, S100A2, GLUD2, MAPKAPK5, SLPI, JCHAIN, AKR1C3, CFD, PGM1, TNFAIP2, IGL, WT1, PCP4, SELENOP,
IGHM, SLC2A5, BDH1, HMOX1, C3, SC5D, NAT1, ABCG2, CXCL8, ACSM3, PGK1, LMO4, SCML1, CTSB, EPHA3, DEPTOR, MAF, ESR1, PLA2G2A, LCN2, FAM162A, NDRG1, NPRL2, SYT1, GUSBP11,
IGFBP5, LOC100505650, BNIP3, UCHL3, CCDC86, MAGEA3, GLUD1, TMEM100, CSGALNACT1, BID, STAR, PAX8

Gene list: LJP007 HA1E 24H-everolimus-0.37
